# DLG1

Organism: Homo sapiens
Source: Enrichr library LINCS L1000 CRISPR KO Consensus Sigs
Set type: genes differentially expressed after knockdown, knockout, mutation or overexpression of the named gene
Resource: https://maayanlab.cloud/sigcom-lincs/#/Download

Up-regulated or higher (250):
A2M, AADAC, ABCA5, ABCA8, ABCG1, ABCG2, ABHD2, ABLIM1, ACAP1, ADGRF5, ADGRG2, ADH1C, AHNAK2, ALDH5A1, ALOX5AP, ANGPT1, ANOS1, ARHGDIB, ASCL1, ASS1, ATOX1, BAALC, BAMBI, BBOX1, BCAS1,
C1QA, C3, CAMK2N1, CANT1, CCL20, CCN2, CD36, CD44, CD52, CD55, CD58, CD69, CD74, CD81, CDH19, CFH, CFHR2, CFHR4, CHL1, CLCA4, CLIP2, CLPX, CNPY3, COG7, CP,
CPS1, CRABP2, CSRP1, CSRP2, CXCL1, CXCL5, CXCL8, CXCR4, CYBA, CYC1, CYP2J2, CYP3A5, DDX42, DDX60, DERA, DIPK1A, DLD, DLK1, DSP, DTNA, EDN1, EDNRB, EHD3, EIF1AY, EMP1,
EMP2, ETHE1, F2RL1, FABP5, FAM107A, FBLN5, FRS2, GCNT3, GPER1, GPR137B, GRAMD2B, GSTA1, GSTA4, HCLS1, HERC6, HEY1, HLA-DRA, HNMT, HOPX, HPGD, HSD11B1, HSPA1A, HSPB1, IFI27, IFI35,
IFI44, IFI44L, IFI6, IFIT1, IGFBP2, IL15, IL1B, INAVA, INHBA, IRF7, IRF9, ISG15, ISG20, ITGB1BP1, ITGB4, ITM2C, KLF5, KLF6, KLK11, KRT13, LAMA4, LAMP3, LAP3, LAPTM4B, LAPTM5,
LGALS1, LGALS3, LGALS3BP, LGALS4, LIMK2, LIMS1, LPXN, LTBR, LXN, MAMLD1, MAP3K5, MAP7, MATN2, MBP, MFNG, MGST2, MIF, MLPH, MMP1, MMP10, MNAT1, MREG, MSLN, MSMB, MT1E,
MT1M, MT1X, MUC16, MUC2, MVP, MX1, NDRG4, NEDD9, NID2, NPEPL1, NR2F1, NRCAM, OAS1, OSTF1, OXTR, PCK1, PFKFB3, PITPNC1, PLA2G2A, PLEKHF2, PLLP, PMP2, PNN, PODXL, POLG2,
PON3, PPIC, PRAME, PSMB8, PSMD12, PTGER2, PUF60, PYCARD, RALA, RAPGEF4, REEP5, RETREG1, RFTN1, RGCC, RGS10, RHOC, RHOF, RPP38, RPS4Y1, RTN2, RUNX3, SAMD4A, SCGB1A1, SELENOP, SFN,
SGK1, SIX1, SLC14A1, SLC27A2, SLC27A5, SLC2A10, SLC47A1, SLC6A1, SLC7A11, SMAD1, SMAD3, SP110, SPINK4, SPINT2, SPOCK2, SPON1, SPRED2, SPRY1, SPRY2, SPRY4, SQOR, SST, STK10, STUB1, SUPV3L1,
SWAP70, SYT17, TACSTD2, TBC1D4, TCTA, TDO2, TIMM10, TMC6, TMEM100, TNFRSF1A, TNFRSF21, TP53I3, TRAT1, TRIB2, TRIM14, TRIP6, TSPAN13, TSPAN8, UBE2L6, UPK1B, UPK3B, USP18, VAMP8, ZNF277, ZYX

Down-regulated or lower (242):
SCGB2A2, APLP2, RBP4, LDB3, RFX5, S100A8, GULP1, FEZ1, PCNP, AKAP8L, SLC16A1, HMGB2, SIK3, ATP5MG, ABCA3, MTMR2, HSPBAP1, NBPF10, FGFR2, PLAA, SPRR1A, DPYD, MKNK2, GALNT7, SLC6A8,
JAG1, ALDH1A1, COL14A1, EIF2AK1, LY75, SSX2IP, HIRA, CLC, TNFRSF11B, RAD23B, KCNE4, CAPN2, TKTL1, PMEPA1, MICAL2, PGBD5, FAM120A, DAXX, FGL2, GABRE, ZBTB18, ST18, FZD7, ZNF395, UBE3C,
ADIRF, AGL, CDC20, PGC, DNAJA3, DPYSL2, HSPB7, CKAP4, ZZEF1, CADM1, MAPKBP1, TINAGL1, FST, LIN28A, C2CD5, LBR, OSBPL10, QSOX1, LTF, RPS26, HIC2, U2AF1, PPP1R1A, SLC27A3, CPD,
SHISAL1, NRGN, KLHL9, HBD, MNDA, CDK2AP2, ELANE, NFATC4, FBXL5, TNKS2, UNC13B, SLC31A2, DEFA4, GLS, RAP1GAP2, S100A9, TAF5, UGDH, RPRD2, GUCY1A1, LRP2, LIMCH1, ZNF423, ZNF532, ZMIZ1,
AOAH, ARNT2, GSPT2, MPZL1, PCNA, CPVL, ALAS2, ALB, ABHD4, EREG, S100A7, FAM117A, CA2, TKT, FBLN1, HYOU1, CD200, AKR7A3, COG2, ABCB6, VAV3, SLC3A1, TLE4, LSM5, TMEM45A,
SPINK1, TFF3, HACD2, TMT1A, ZW10, GANAB, CFB, STEAP3, RNF38, SLCO3A1, NUDT11, S100A12, RHOT1, SCGB1D2, ADCY9, SLC4A1, COL6A2, RBPMS, EPHX1, BICC1, PCLO, AHSP, HMGCS2, MMD, PSMB4,
SORBS2, DEFB1, MSL2, PNMA1, CPE, SGCB, WFS1, SLC7A8, LAMC1, TMX4, SERPINI1, ARHGEF2, PENK, MOCOS, ANK2, CHST3, RTN1, DHDDS, PLBD1, PDZK1IP1, S100P, OSBPL11, SLPI, LYN, TWIST1,
DESI2, NLGN4X, SOX9, SP3, SPOP, PKIA, CCN5, F13A1, BNC2, PEG10, CEP57, DPEP1, MSANTD2, COL6A1, FRZB, TXNIP, SLC5A6, CPB1, MTCL1, CRISP3, UBXN7, KCNS3, CRTC3, MARCKS, DLG1,
POLE3, TBL1XR1, STT3A, OLFM4, AMOTL2, TSPAN4, CCP110, PTCH1, INPP5A, GOLM1, FKBP4, NAP1L3, TOMM34, DGKD, GRB7, KLF2, RNASE2, CACNA2D2, ZNF665, COQ8A, SESN1, SFRP1, NPRL2, KIF20A, KLF11,
FLNA, MS4A3, CD46, DMBT1, STK39, PRSS3, PDPK1, ALOX5, PAXIP1, FRY, CHN2, OLFML3, PTGIS, PDIA3, CEACAM6, TCN1, AXL
